BRD-K29784863
Homo sapiens, Harmonizome dataset LINCS L1000 CMAP Chemical Perturbation Consensus Signatures

Set type: small molecule perturbation
Association: gene-small molecule associations by differential expression of gene following small molecule perturbation
Measurement: gene expression by L1000 assay

Increased expression (168):
ANK2, PROS1, PGRMC1, HADHB, NUP93, TIPARP, SGPL1, ATP6V0E1, SEC24C, LSM6, H3-3B, LSM5, AVL9, RAP1A, ZNF217, TM4SF1, LYRM1, ACVR1, MBIP, SHOC2, CFB, RNF5, DDX5, CFH, WSB2,
MEAF6, WIF1, BCL10, DYNC1LI1, ATP6V1B2, LEPROTL1, BNIP3L, SECISBP2, MBD1, CPSF6, DICER1, COL14A1, HPSE2, ATP5PB, POP5, CH25H, POLA1, C1S, LCE2B, ADCY7, DCTN6, LGALS3BP, TAC1, FBXO21, DAB2,
PEG10, ABCA8, TOX, AKT1, RPS27L, MBNL1, PLPPR4, EIF4G2, SUPT7L, EMC2, RALGPS2, MRE11, ZFYVE26, RPS6KA3, IST1, UBFD1, GALNT10, TPK1, NUP88, IL6ST, COX7A2, SNRNP27, PTGER4, NGRN, SNRPG,
MAGEL2, SLC4A1AP, C1orf50, YIPF4, IL37, TJP2, IL36G, PMCH, CPEB3, TSHZ2, SLC19A2, ARFGEF2, FN3KRP, NCALD, SPTLC1, SIRT1, MMD, GARRE1, KIN, LAPTM4A, SGCE, AGTR1, CYP1B1, VBP1, SIAH1,
PANK2, SCML2, MARCHF1, UBE2N, TMED5, DST, NAT1, CAPZA1, ATP6V0B, SEM1, PLCL2, SLC35B1, CLEC2B, MTFR1, BICD2, TFPI, FAM13B, CDS2, FGF13, ASCC3, TLR2, ANOS1, WWP1, BCL9, SPINK1,
MON2, PTPN2, TSG101, PIGA, KCTD9, IMPA1, BLTP3B, SH2D3C, VAMP7, FTO, USP6NL, BDH2, NEK7, IGF1, JMJD1C, RPL37, GTF2B, TIMM23, VAMP8, SARAF, PLA2G2A, PSME3IP1, SEL1L, SH3BP5, CD226,
ADAM12, PSMA5, RNGTT, MCUR1, PTPRA, PHTF2, PTPRC, COQ10B, GAS7, GLRX2, TMEM41B, YTHDF3, GAREM1, PKN2, RAB5A, PPP2R5A, LAMA2, RTN1

Decreased expression (322):
QTRT1, GPR132, PGM5, KRI1, CCDC85B, SLC16A3, ATP5F1D, HIRA, NINL, ANAPC2, MBD3, PRKCSH, BARX1, ELP5, FKBP8, ARHGEF16, CCT8L2, RAD23A, NPRL3, MCAT, TOP3B, CNNM1, SLC6A8, IDUA, ZNF692,
FAM120C, DEXI, ABCB8, SCN2A, E2F4, TRABD, DOK3, KANK1, AKT2, INTS1, PHB2, MPST, CBLC, SLC25A6, PDLIM7, SDF4, FKBP2, PPFIA4, HTR6, COL8A1, EPB41, POLE, PRR7, PPP1R2C, CADM4,
E4F1, PPDPF, ADAP1, POLD1, SPEG, COL4A2, PPAN, RAB25, TOMM40, CPSF1, TMEM147-AS1, PTPRJ, CDC34, PACSIN3, HSF1, CSGALNACT1, RNASE2, TMEM158, P2RX6, JMJD4, TRMT2A, RCC1, DNAJC11, TRMU, KAT2A,
TP73, CTNNBIP1, PRR14, ACOT11, FBXL6, RFX1, PRTN3, GALE, SNAPC4, TXN2, SLC25A10, RHBDD3, PRKAR1B, ZNF74, CLUH, ACTN1, ADAM5, ADAMTS7, KCNJ6, MZF1, EIF2D, ZBTB48, DGKZ, PES1, DPM3,
PIK3R2, TRAPPC9, MNX1, INTS15, PTMS, UBXN6, CAPN10, SMARCB1, OPLAH, ALX3, PDE8B, FAM90A1, ATP4B, NAA80, WDR74, FBXL8, NXPH3, GRINA, BTBD2, ANGPTL4, MRPL4, CRHR1, KIAA1614, SYMPK, MICAL3,
RECQL4, OSBP2, SLC25A22, COPE, GGA1, AIRE, BMP8A, CBY1, TXNRD2, PTDSS2, UCKL1, ALKBH4, TLE2, IFNB1, GABRA6, MCRS1, MST1, LMTK2, PKD1, ANGPT4, ADISSP, TMEM121, UCP1, DESI1, A4GALT,
JHY, GAS6, HSF4, CD1E, GPS1, PGPEP1, CNN2, SLC27A5, TSHR, KREMEN2, AZU1, KCNE1, RHOB, EMILIN1, CEBPD, DYRK1B, APBA2, PDE9A, TKFC, CRYBB2, IFNW1, SGTA, DNAAF5, TLN1, FAM153A,
HMBS, EHBP1L1, HOMER3, CLCN2, TMED3, NSUN5P1, RNF123, RANGAP1, RBM38, SHARPIN, AMBN, DNAJC4, NSUN5, LRRC3, ALDH1L1, RHOT2, CACNA1C, WRAP73, ZFYVE9, ABCG2, ST13, DHPS, CLXN, CDC37, PFKL,
PAX6, BSG, TAB1, TRIM17, LRP3, SAC3D1, OXCT2, P2RY2, SH3GLB2, KCNMB1, ADM, CACNA1H, KRT32, SNRPD3, MUS81, MLST8, DCAF15, PYCR3, INTS11, ASIC3, PAFAH2, DVL1, TMEM132A, RIBC2, PTPA,
ATAD3A, SSNA1, UGGT1, MRPS34, OGDH, PWP2, BMP7, KDM5B, THOP1, CSF3R, HIGD2A, P2RX2, CA5BP1, LMNB2, DRD5, PLEKHA2, CDCP1, SLC26A10P, HSPG2, RAB31, SLC22A14, MUC4, TACR2, ISG20L2, KEAP1,
LINC00939, NOTCH4, TCF20, B3GALT1, DAPK3, TSPAN4, OR10H2, RFNG, TMEM161A, PILRB, KCNMA1, ANTKMT, GFOD2, IRF2BP1, MOS, POLR2F, RXFP3, KRT36, ZNHIT2, ZNF696, SSBP3, RUSC2, ZNF276, DMP1, ADRA1B,
MED15, POLR1E, FUT9, MLLT3, OSM, POLR2L, BOP1, GPX7, DTX3, OGFR, DNMT3L, NCR3, DTNB, TRAPPC14, CPNE7, CLC, ADRM1, SRRM1, ZFP36L1, SLC7A4, CSDC2, CCDC51, GRIK3, CPTP, MAGEA4,
TLE5, THAP4, RASGRP2, IPO8, POLM, ATP4A, DEAF1, PLA2G5, NCAPH2, ADA, CFAP410, RPS28, GAST, ECSIT, RAB26, AGPAT3, CD8A, PIDD1, MAGEB2, PLA2R1, MARK2, MAPK11
